CPC013 ASC 24H-BRD-K77987635-10.0
Homo sapiens, Enrichr library LINCS L1000 Chem Pert

Set type: genes differentially expressed after treatment with a drug or compound
Resource: https://clue.io/

Up-regulated or higher (24):
- ADSL (adenylosuccinate lyase)
- PRDM2 (PR/SET domain 2)
- CEP164 (centrosomal protein 164)
- SYTL2 (synaptotagmin like 2)
- PSIP1 (PC4 and SRSF1 interacting protein 1)
- PRDX3 (peroxiredoxin 3)
- APOC1 (apolipoprotein C1)
- ITIH4 (inter-alpha-trypsin inhibitor heavy chain 4)
- MRM1 (mitochondrial rRNA methyltransferase 1)
- NR4A2 (nuclear receptor subfamily 4 group A member 2)
- IFT74 (intraflagellar transport 74)
- PTMA (prothymosin alpha)
- RNF19A (ring finger protein 19A, RBR E3 ubiquitin protein ligase)
- CST6 (cystatin E/M)
- EXT1 (exostosin glycosyltransferase 1)
- MLEC (malectin)
- BBIP1 (BBSome interacting protein 1)
- NPFFR1 (neuropeptide FF receptor 1)
- ENDOU (endonuclease, poly(U) specific)
- ERG28 (ergosterol biosynthesis 28 homolog)
- PLXNB2 (plexin B2)
- CAPG (capping actin protein, gelsolin like)
- SPAG4 (sperm associated antigen 4)
- HUS1 (HUS1 checkpoint clamp component)

Down-regulated or lower (44):
KHDRBS3 CDK5R1 ZSCAN16 KIF18B PRY SBSPON PNKP GNAS PXDC1 ZNHIT6 NPBWR2 RARB OR10J1 ZSCAN12 ZRSR2 ZZEF1 BAZ2A SLC35F2 EPS8 ZNF79 STIMATE ST3GAL6 PMPCA ZYX PNLIPRP2
ZNHIT2 ZNF783 TIMM17B ZNF93 C2CD2 ZPBP CCL5 DUSP3 GNAT3 ITGB3 KAT7 APOOL CCL19 PMP22 RUVBL1 BAD NR2F6 CLDN7 DHRS7
